BRD-A35033682_-666_A375_6.0_h_10.0_um
Homo sapiens, Harmonizome dataset LINCS L1000 CMAP Signatures of Differentially Expressed Genes for Small Molecules

Set type: small molecule perturbation
Association: gene-small molecule associations by differential expression of gene following small molecule perturbation
Measurement: gene expression by L1000 assay

Increased expression (26):
1060P11.3, AK4, BNIP3, CA1, CEACAM5, CST1, DNAJB9, EPHX1, GCLM, GGH, HERPUD1, HMOX1, HSPA6, IGFBP2, IGL, MME, MMP3, PCP4, RUBCNL, SAT1, SLC16A3, SOX9, TSPYL5, TXNRD1, VCAM1,
XBP1

Decreased expression (9):
- INPP5F (inositol polyphosphate-5-phosphatase F)
- ATF3 (activating transcription factor 3)
- GPR183 (G protein-coupled receptor 183)
- FAIM (Fas apoptotic inhibitory molecule)
- CEMIP2 (cell migration inducing hyaluronidase 2)
- TIPARP (TCDD inducible poly(ADP-ribose) polymerase)
- FABP4 (fatty acid binding protein 4)
- DHRS2 (dehydrogenase/reductase 2)
- BST2 (bone marrow stromal cell antigen 2)
